Organism: Homo sapiens
Source: Enrichr library LINCS L1000 Chem Pert
Set type: genes differentially expressed after treatment with a drug or compound
Resource: https://clue.io/

Up-regulated or higher (18):
ALDH7A1, BNIP3, CTRB2, DICER1, DLEC1, ECEL1, HMOX1, HSPG2, IGFALS, ITSN1, NPAS2, NRIP3, PRL, RRP1B, TAF6, TBC1D1, TEAD3, ZFAND5

Down-regulated or lower (12):
- ARL4C (ARF like GTPase 4C)
- BCAT1 (branched chain amino acid transaminase 1)
- CGREF1 (cell growth regulator with EF-hand domain 1)
- CLCN7 (Cl-/H+ antiporter 7)
- COL6A1 (collagen type VI alpha 1 chain)
- DENR (density regulated re-initiation and release factor)
- DHDDS (dehydrodolichyl diphosphate synthase subunit)
- ERAP1 (endoplasmic reticulum aminopeptidase 1)
- GRB10 (growth factor receptor bound protein 10)
- PPP2R5D (protein phosphatase 2 regulatory subunit B'delta)
- SEC61A2 (SEC61 translocon subunit alpha 2)
- TMEM97 (transmembrane protein 97)

Set: CPC007 VCAP 6H-BRD-K01602319-10.0
